Organism: Homo sapiens
Source: Enrichr library LINCS L1000 Chem Pert
Set type: genes differentially expressed after treatment with a drug or compound
Resource: https://clue.io/

Up-regulated or higher (61):
- TLK2 (tousled like kinase 2)
- ST6GAL1 (ST6 beta-galactoside alpha-2,6-sialyltransferase 1)
- CAMLG (calcium modulating ligand)
- DDR1 (discoidin domain receptor tyrosine kinase 1)
- ATP2B4 (ATPase plasma membrane Ca2+ transporting 4)
- SORBS2 (sorbin and SH3 domain containing 2)
- GDPD5 (glycerophosphodiester phosphodiesterase domain containing 5)
- LXN (latexin)
- PHYH (phytanoyl-CoA 2-hydroxylase)
- ARID5B (AT-rich interaction domain 5B)
- KIZ (kizuna centrosomal protein)
- H2AC6 (H2A clustered histone 6)
- CRABP2 (cellular retinoic acid binding protein 2)
- ROBO1 (roundabout guidance receptor 1)
- CFB (complement factor B)
- LCN2 (lipocalin 2)
- VPS28 (VPS28 subunit of ESCRT-I)
- COX7A1 (cytochrome c oxidase subunit 7A1)
- CYP1B1 (cytochrome P450 family 1 subfamily B member 1)
- ASNS (asparagine synthetase (glutamine-hydrolyzing))
- TFF3 (trefoil factor 3)
- CELF2 (CUGBP Elav-like family member 2)
- GLS (glutaminase)
- CEACAM1 (CEA cell adhesion molecule 1)
- SLC6A14 (solute carrier family 6 member 14)
- ANXA1 (annexin A1)
- SERPINA3 (serpin family A member 3)
- CD59 (CD59 molecule (CD59 blood group))
- PBXIP1 (PBX homeobox interacting protein 1)
- RABGAP1L (RAB GTPase activating protein 1 like)
- ORAI3 (ORAI calcium release-activated calcium modulator 3)
- FBXO2 (F-box protein 2)
- NTS (neurotensin)
- DEPP1 (DEPP autophagy regulator 1)
- SLC25A4 (solute carrier family 25 member 4)
- NOTCH3 (notch receptor 3)
- STK38L (serine/threonine kinase 38 like)
- APOD (apolipoprotein D)
- OPTN (optineurin)
- GNB5 (G protein subunit beta 5)
- FABP4 (fatty acid binding protein 4)
- PIK3C2B (phosphatidylinositol-4-phosphate 3-kinase catalytic subunit type 2 beta)
- TCF7L2 (transcription factor 7 like 2)
- HAPLN1 (hyaluronan and proteoglycan link protein 1)
- SLC1A4 (solute carrier family 1 member 4)
- MGP (matrix Gla protein)
- H2BC5 (H2B clustered histone 5)
- XPOT (exportin for tRNA)
- BTG1 (BTG anti-proliferation factor 1)
- MAGED2 (MAGE family member D2)
- COL14A1 (collagen type XIV alpha 1 chain)
- ASS1 (argininosuccinate synthase 1)
- PRDX2 (peroxiredoxin 2)
- LTF (lactotransferrin)
- SFRP4 (secreted frizzled related protein 4)
- CAP2 (cyclase associated actin cytoskeleton regulatory protein 2)
- ANKRD10 (ankyrin repeat domain 10)
- TBXA2R (thromboxane A2 receptor)
- TP53I3 (tumor protein p53 inducible protein 3)
- ISG15 (ISG15 ubiquitin like modifier)
- ABLIM1 (actin binding LIM protein 1)

Down-regulated or lower (105):
CDC6 RFC3 FEN1 CDC25A NVL TOP2A GINS2 PBK LPAR1 EGFR LSM5 GINS1 POLR2L PCNA CXCL8 TIMELESS GGCT MCM6 GRB7 PLAU POLE2 ASF1B CTSC MCM4 HELLS
SRGN CDK1 TK1 GLIPR1 SMC4 NRP1 H2AX PCLAF RRM2 ORC6 PRC1 KLF4 GGH ESPL1 TYMS FANCI MCM5 RRM1 MCM3 DSCC1 CDC45 SLBP COL1A2 PHLDA2 MYBL2
ATAD2 SLC3A1 MCM10 CDK2 SLC20A1 TSPAN4 LIG1 EGR1 MAP7 TRIP13 BRCA1 SUV39H1 HOPX SMC2 MAD2L1 CDC7 EXO1 ZWINT SPP1 FABP5 HMGA1 KDM5D NETO2 DDX3Y DTL
KIF18B MCM7 MAFF DCK RANBP1 TFPI2 MCM2 RBM47 CENPU CHN1 KIF4A SHCBP1 SRSF6 RAD51AP1 RFC2 ARL4C STMN1 MYBL1 TACC3 POSTN MELK PNP NET1 FOXM1 CA2
DHFR FOSL1 MXRA7 EHF GTSE1

Set: LJP006 HS578T 24H-WZ-4-145-0.12
